CRCGN015_MCF10A.WT.HP_24H:H13
Homo sapiens, Harmonizome dataset Carcinogenome Chemical Perturbation Carcinogenicity Signatures

methyl methacrylate 98.44 um perturbation at 24 h in MCF10A.WT.HP (Carcinogenome)

Set type: small molecule perturbation
Association: gene-small molecule perturbation associations by differential expression of gene following small molecule perturbation
Measurement: gene expression by L1000 assay

Increased expression (15):
RRS1, WFS1, STK10, MYC, GPC1, RPIA, CXCL2, WIF1, FOSL1, PLEKHJ1, HMGA2, OXCT1, SCCPDH, PIH1D1, TLCD3A

Decreased expression (26):
GDF15, ARPP19, NSDHL, PRR15L, ARPP21, ALDOC, INSIG1, EIF5, ITFG1, TUBA4A, PIK3C2B, BLTP3B, CLPX, ABCB6, HSPB1, S100A4, BPHL, HPCA, FRK, HTR2C, DNAJA2, RAB30, ANO3, ANK2, ZSCAN16,
MINDY1
